# ZNF432

Organism: Homo sapiens
Source: CM4AI KOLF21J CRISPRi Gene Perturbation Atlas, Harmonizome

Up-regulated genes (239):
SOX8, IFNE, CDH5, C20orf204, OCM, PTPRC, CAPRIN2, SAMD14, SLC49A3, TP53BP1, KCNIP3, TCP11, MS4A13, MRGPRE, CELA2A, PTH1R, LRRIQ4, GPR78, AKR1C4, CELA1, SLC2A14, SPATA31C1, CXCR4, BCKDK, RHOT1,
UNC45B, PNMA8C, MTMR1, ATRNL1, TMPRSS11A, OR2A14, BTNL9, PSMB6, PCDHB7, MT1M, SLC30A1, MISP3, RGPD4, PCDHB12, CD27, TRIM77, HNRNPM, CATIP, CCN3, SAMD9, KCNN4, FKBP1A, THTPA, EYA4, SLC22A7,
ACSF2, KCNJ11, SEPTIN14, PCDHGB3, FOXA1, TMEM151A, STING1, CRH, VAMP3, CDHR4, HPX, MID1IP1, PCDHGA12, PIAS3, KLRF1, SETD1B, NOXA1, KCNC2, GJD4, DRC1, INSYN1, C7orf33, APOBEC1, CCNC, GREB1L,
TRIM31, CGB1, CCDC63, ATP8B2, TYR, ZMYND12, IL40, EOMES, PTTG2, GMNC, TLE5, CERS2, TRIM69, ANGPTL3, AGXT2, ARL13A, MAG, C7orf57, RPLP2, CDKN2B, TEX11, REXO2, PIF1, CCL24, KRT15,
S1PR3, IL16, RNF44, TRIM41, USH1G, NR4A3, TUG1, SLC26A9, GLYATL3, AICDA, LRRC24, RHBDL2, RPLP1, MPV17, SMS, CPNE2, CCL25, RNASE11, EBLN1, GALNT9, PCDHAC2, OR13A1, HMGN4, SLC28A2, KLF15,
PRRT1B, TRAPPC2L, GNGT2, PCDHB10, TRERF1, C1QTNF9B, SGPP1, ABCB1, ZNF843, FOXG1, PPP1R14D, ITPKA, ARHGEF17, EPRS1, SEMA6D, CTDNEP1, SPATA3, ZNF77, SLC36A3, HRH4, GOLGA8M, GSTA4, ASB9, TEX55, HCRT,
TMEM225, GABRR3, CIROP, DHPS, REC114, ABCB11, SLC28A3, CKLF, COX6A2, ELAVL3, FOXS1, TRIM55, PTMA, CPLX4, OR13G1, RGS9, TMC8, PIK3IP1, CFH, DMRTC1B, SUSD2, TGM1, C9orf43, ANK2, BMP5,
FAM167A, RBM7, SBK3, CD48, SPATA31H1, LRIT3, CHRNA6, TRABD2A, SCGB1A1, WEE2, PLA2G4E, PDZD4, CD86, NANOS3, TGM2, ORC3, GJB3, TIPE2, SPESP1, HSP90AB1, EBF2, CITED1, MRLN, ROM1, MLIP,
CYTH1, KLRK1, ETV7, PDILT, TSPOAP1, CFI, QNG1, ZNF285, TMEM204, GALNT2, ANXA10, MB, ACRBP, POTEI, WDR87, SLCO2B1, LHX2, LEKR1, LRP8, IGFBP6, ZDHHC3, H3C13, TSPYL5, TMPRSS6, NGB,
APOBEC4, RERGL, ISLR2, ITGA9, FAM161B, RPL38, CEBPE, CD80, DOK7, BCAS1, SMPD1, CELF2, SPATA22, TMEM253
